Set: LY-294002-1239
Species: Homo sapiens
Database: Harmonizome dataset CMAP Signatures of Differentially Expressed Genes for Small Molecules
Set type: small molecule perturbation
Association: gene-small molecule associations by differential expression of gene following small molecule perturbation
Measurement: gene expression by microarray

Increased expression (99):
- PLSCR4 (phospholipid scramblase 4)
- DCAF8 (DDB1 and CUL4 associated factor 8)
- EGF (epidermal growth factor)
- ITM2B (integral membrane protein 2B)
- S100A11 (S100 calcium binding protein A11)
- CSGALNACT2 (chondroitin sulfate N-acetylgalactosaminyltransferase 2)
- CORO2B (coronin 2B)
- ATXN1 (ataxin 1)
- PTP4A3 (protein tyrosine phosphatase 4A3)
- PRKAA1 (protein kinase AMP-activated catalytic subunit alpha 1)
- MXD4 (MAX dimerization protein 4)
- CDKN1C (cyclin dependent kinase inhibitor 1C)
- ZNF862 (zinc finger protein 862)
- SIK2 (salt inducible kinase 2)
- C1RL (complement C1r subcomponent like)
- CITED2 (Cbp/p300 interacting transactivator with ED-rich tail 2)
- LMF2 (lipase maturation factor 2)
- LRFN3 (leucine rich repeat and fibronectin type III domain containing 3)
- MCF2L (MCF.2 cell line derived transforming sequence like)
- SIX1 (SIX homeobox 1)
- TCF7L2 (transcription factor 7 like 2)
- DNPEP (aspartyl aminopeptidase)
- PBXIP1 (PBX homeobox interacting protein 1)
- STON1 (stonin 1)
- AKAP12 (A-kinase anchoring protein 12)
- SIM2 (SIM bHLH transcription factor 2)
- WFDC2 (WAP four-disulfide core domain 2)
- SLC24A1 (solute carrier family 24 member 1)
- BCL6 (BCL6 transcription repressor)
- MUC5B (mucin 5B, oligomeric mucus/gel-forming)
- H3C6 (H3 clustered histone 6)
- CCNG2 (cyclin G2)
- RNF44 (ring finger protein 44)
- PRKACA (protein kinase cAMP-activated catalytic subunit alpha)
- SLC4A3 (solute carrier family 4 member 3)
- MYL4 (myosin light chain 4)
- WHRN (whirlin)
- OSBPL2 (oxysterol binding protein like 2)
- GGA1 (golgi associated, gamma adaptin ear containing, ARF binding protein 1)
- SUPT6H (SPT6 homolog, histone chaperone and transcription elongation factor)
- SLC4A7 (solute carrier family 4 member 7)
- SLK (STE20 like kinase)
- RALGPS1 (Ral GEF with PH domain and SH3 binding motif 1)
- PIM1 (Pim-1 proto-oncogene, serine/threonine kinase)
- TM2D1 (TM2 domain containing 1)
- FBXO11 (F-box protein 11)
- ING4 (inhibitor of growth family member 4)
- GRB7 (growth factor receptor bound protein 7)
- TRPV6 (transient receptor potential cation channel subfamily V member 6)
- OCRL (OCRL inositol polyphosphate-5-phosphatase)
- MSL3 (MSL complex subunit 3)
- SPOCK3 (SPARC (osteonectin), cwcv and kazal like domains proteoglycan 3)
- ANXA10 (annexin A10)
- ANKRA2 (ankyrin repeat family A member 2)
- IFI44L (interferon induced protein 44 like)
- PRRC2B (proline rich coiled-coil 2B)
- KLF3 (KLF transcription factor 3)
- TSKU (tsukushi, small leucine rich proteoglycan)
- TMEM254 (transmembrane protein 254)
- GCLC (glutamate-cysteine ligase catalytic subunit)
- GPC3 (glypican 3)
- RPL10 (ribosomal protein L10)
- PPARD (peroxisome proliferator activated receptor delta)
- MT1H (metallothionein 1H)
- HSD17B11 (hydroxysteroid 17-beta dehydrogenase 11)
- RECK (reversion inducing cysteine rich protein with kazal motifs)
- PHF3 (PHD finger protein 3)
- HPS4 (HPS4 biogenesis of lysosomal organelles complex 3 subunit 2)
- ULK1 (unc-51 like autophagy activating kinase 1)
- IL33 (interleukin 33)
- RAB3IL1 (RAB3A interacting protein like 1)
- WEE1 (WEE1 G2 checkpoint kinase)
- PIDD1 (p53-induced death domain protein 1)
- ERAP1 (endoplasmic reticulum aminopeptidase 1)
- MST1 (macrophage stimulating 1)
- MYO1D (myosin ID)
- SPINK1 (serine peptidase inhibitor Kazal type 1)
- PGAP1 (post-GPI attachment to proteins inositol deacylase 1)
- SPSB3 (splA/ryanodine receptor domain and SOCS box containing 3)
- CLIP2 (CAP-Gly domain containing linker protein 2)
- TFPI (tissue factor pathway inhibitor)
- DDX60 (DExD/H-box helicase 60)
- GDPD2 (glycerophosphodiester phosphodiesterase domain containing 2)
- CNPPD1 (cyclin Pas1/PHO80 domain containing 1)
- DUSP6 (dual specificity phosphatase 6)
- APOLD1 (apolipoprotein L domain containing 1)
- METRN (meteorin, glial cell differentiation regulator)
- H1-10 (H1.10 linker histone)
- TAPBP (TAP binding protein)
- IFT27 (intraflagellar transport 27)
- CRHR2 (corticotropin releasing hormone receptor 2)
- DYNC1LI2 (dynein cytoplasmic 1 light intermediate chain 2)
- WIPI1 (WD repeat domain, phosphoinositide interacting 1)
- SCIN (scinderin)
- MXD3 (MAX dimerization protein 3)
- HOXA10 (homeobox A10)
- SZT2 (SZT2 subunit of KICSTOR complex)
- ITGA2 (integrin subunit alpha 2)
- RUSF1 (RUS family member 1)

Decreased expression (98):
- FERRY3 (FERRY endosomal RAB5 effector complex subunit 3)
- GTF2I (general transcription factor IIi)
- PCYT2 (phosphate cytidylyltransferase 2, ethanolamine)
- IL7R (interleukin 7 receptor)
- DDIT4 (DNA damage inducible transcript 4)
- ATF7IP2 (activating transcription factor 7 interacting protein 2)
- ZNF143 (zinc finger protein 143)
- F3 (coagulation factor III, tissue factor)
- RRS1 (regulator of ribosome synthesis 1)
- MILR1 (mast cell immunoglobulin like receptor 1)
- LIG4 (DNA ligase 4)
- PPAN (peter pan homolog)
- HSPA4L (heat shock protein family A (Hsp70) member 4 like)
- NT5DC3 (5'-nucleotidase domain containing 3)
- NCS1 (neuronal calcium sensor 1)
- RBM42 (RNA binding motif protein 42)
- TMEM40 (transmembrane protein 40)
- CUTC (cutC copper transporter)
- METTL2B (methyltransferase 2B, tRNA N3-cytidine)
- TUBA3C (tubulin alpha 3c)
- TAF4B (TATA-box binding protein associated factor 4b)
- CPEB1 (cytoplasmic polyadenylation element binding protein 1)
- LMCD1 (LIM and cysteine rich domains 1)
- TTC27 (tetratricopeptide repeat domain 27)
- GDAP1 (ganglioside induced differentiation associated protein 1)
- DHX57 (DExH-box helicase 57)
- TAF13 (TATA-box binding protein associated factor 13)
- OXTR (oxytocin receptor)
- GNA13 (G protein subunit alpha 13)
- MOB3B (MOB kinase activator 3B)
- ATP8B2 (ATPase phospholipid transporting 8B2)
- TSPAN8 (tetraspanin 8)
- PALMD (palmdelphin)
- PAK1IP1 (PAK1 interacting protein 1)
- PUS1 (pseudouridine synthase 1)
- DNAJC2 (DnaJ heat shock protein family (Hsp40) member C2)
- ZNF254 (zinc finger protein 254)
- COBL (cordon-bleu WH2 repeat protein)
- PAK3 (p21 (RAC1) activated kinase 3)
- NSMF (NMDA receptor synaptonuclear signaling and neuronal migration factor)
- GJC1 (gap junction protein gamma 1)
- NME5 (NME/NM23 family member 5)
- CCDC51 (coiled-coil domain containing 51)
- KDM5C (lysine demethylase 5C)
- PDK1 (pyruvate dehydrogenase kinase 1)
- ELP6 (elongator acetyltransferase complex subunit 6)
- ASAP1-IT1 (ASAP1 intronic transcript 1)
- EIF5A2 (eukaryotic translation initiation factor 5A2)
- CIAO3 (cytosolic iron-sulfur assembly component 3)
- IL17RA (interleukin 17 receptor A)
- TRPM2 (transient receptor potential cation channel subfamily M member 2)
- GCNT2 (glucosaminyl (N-acetyl) transferase 2 (I blood group))
- COA7 (cytochrome c oxidase assembly factor 7)
- CCRL2 (C-C motif chemokine receptor like 2)
- PLA2G15 (phospholipase A2 group XV)
- RAB17 (RAB17, member RAS oncogene family)
- HP1BP3 (heterochromatin protein 1 binding protein 3)
- DCAF4 (DDB1 and CUL4 associated factor 4)
- DCBLD2 (discoidin, CUB and LCCL domain containing 2)
- CA11 (carbonic anhydrase 11 (inactive))
- ZNF232 (zinc finger protein 232)
- PUS7L (pseudouridine synthase 7 like)
- CENPT (centromere protein T)
- C3orf52 (chromosome 3 open reading frame 52)
- DIXDC1 (DIX domain containing 1)
- TNFRSF12A (TNF receptor superfamily member 12A)
- PUM3 (pumilio RNA binding family member 3)
- TXLNG (taxilin gamma)
- CCL20 (C-C motif chemokine ligand 20)
- NDP (norrin cystine knot growth factor NDP)
- SLC25A15 (solute carrier family 25 member 15)
- SCD5 (stearoyl-CoA desaturase 5)
- GATC (glutamyl-tRNA amidotransferase subunit C)
- RUSC2 (RUN and SH3 domain containing 2)
- PSMB9 (proteasome 20S subunit beta 9)
- TRMU (tRNA mitochondrial 2-thiouridylase)
- MRPL17 (mitochondrial ribosomal protein L17)
- DCAF13 (DDB1 and CUL4 associated factor 13)
- KRT34 (keratin 34)
- SYTL2 (synaptotagmin like 2)
- STIP1 (stress induced phosphoprotein 1)
- THUMPD2 (THUMP domain 2 tRNA and snRNA guanosine methyltransferase)
- POLR1E (RNA polymerase I subunit E)
- PRKAA2 (protein kinase AMP-activated catalytic subunit alpha 2)
- RNF25 (ring finger protein 25)
- NOP2 (NOP2 nucleolar protein)
- DHRS9 (dehydrogenase/reductase 9)
- RNF122 (ring finger protein 122)
- SLC38A12 (solute carrier family 38 member 12)
- AATF (apoptosis antagonizing transcription factor)
- ZNF165 (zinc finger protein 165)
- ABHD8 (abhydrolase domain containing 8)
- ZNF711 (ZFX family zinc finger ZNF711)
- P2RY6 (pyrimidinergic receptor P2Y6)
- CCDC86 (coiled-coil domain containing 86)
- AEN (apoptosis enhancing nuclease)
- METTL8 (methyltransferase 8, tRNA N3-cytidine)
- MAGEF1 (MAGE family member F1)
